Organism: Homo sapiens
Source: Harmonizome dataset Tahoe Therapeutics Tahoe 100M Perturbation Atlas
Set type: drug perturbation
Association: gene-drug perturbation associations by differential expression of gene following drug perturbation
Measurement: gene expression by RNA-seq

Increased expression (100):
FN1, MSI2, EEF2, FLNA, PLEC, CHST11, PFKFB4, FNDC3B, IGFBP3, LOC112694756, DIP2C, SREBF2, FLNB, FMNL2, PGK1, SOX10, ANGPTL4, HNRNPA2B1, CADM1, SFTPA2, BHLHE40, VIM, IGF1R, PTTG1IP, SEPTIN9,
ANKRD11, NLGN1, MYH9, RPL3, NFE2L1, INPP5F, NONO, SPTBN1, OGA, AKAP12, CEP250, UBE2O, CTBP2, GPRC5A, CABIN1, HSP90AB1, ZMIZ1, TCOF1, FAM13A, VEGFA, ACTN1, SRRM2, PTMA, EGLN1, AGAP1,
SLC39A11, HNRNPH1, SLC2A1, HDAC4, LDHA, RERE, HELZ, TNIP1, DENND1A, CLIP4, HNRNPU, EIF4H, YEATS2, ABTB2, OGT, KDM3A, RPL23, DDX41, YWHAG, HPCAL1, NCOR2, PRELID2, MED15, RBPJ, TMEM51,
NIBAN2, BACE2, NDUFA10, SMAD3, IL1RAP, CNIH3, SERPINA3, ITGA3, ITPR1, TMSB10, DYNC1H1, USP3, MAML3, CD109, PPFIA4, SUPT5H, WDR45B, GALNT2, ATP1A4, MIDEAS, HMG20B, FYN, PRRC2B, SMG1, DST

Decreased expression (100):
- GAPDH (glyceraldehyde-3-phosphate dehydrogenase)
- FMN1 (formin 1)
- HSPA5 (heat shock protein family A (Hsp70) member 5)
- TXNRD1 (thioredoxin reductase 1)
- IMMP2L (inner mitochondrial membrane peptidase subunit 2)
- GBE1 (1,4-alpha-glucan branching enzyme 1)
- CCND1 (cyclin D1)
- MAP4 (microtubule associated protein 4)
- CD44 (CD44 molecule (IN blood group))
- FRMD5 (FERM domain containing 5)
- ICAM1 (intercellular adhesion molecule 1)
- ABL2 (ABL proto-oncogene 2, non-receptor tyrosine kinase)
- IL1RAPL1 (interleukin 1 receptor accessory protein like 1)
- ANKRD28 (ankyrin repeat domain 28)
- ANKRD1 (ankyrin repeat domain 1)
- SQSTM1 (sequestosome 1)
- DCBLD2 (discoidin, CUB and LCCL domain containing 2)
- TENM1 (teneurin transmembrane protein 1)
- RASAL2 (RAS protein activator like 2)
- HSP90B1 (heat shock protein 90 beta family member 1)
- HDAC9 (histone deacetylase 9)
- ERBIN (erbb2 interacting protein)
- VMP1 (vacuole membrane protein 1)
- POTEF (POTE ankyrin domain family member F)
- CLTC (clathrin heavy chain)
- NRG3 (neuregulin 3)
- RPS2 (ribosomal protein S2)
- GOLGB1 (golgin B1)
- PPP2R3A (protein phosphatase 2 regulatory subunit B''alpha)
- TFPI2 (tissue factor pathway inhibitor 2)
- GOLGA4 (golgin A4)
- TP63 (tumor protein p63)
- ALCAM (activated leukocyte cell adhesion molecule)
- EXT1 (exostosin glycosyltransferase 1)
- ZBTB20 (zinc finger and BTB domain containing 20)
- ASPM (assembly factor for spindle microtubules)
- BRAF (B-Raf proto-oncogene, serine/threonine kinase)
- LAMP2 (lysosome associated membrane protein 2)
- PCNX4 (pecanex 4)
- RUNX1 (RUNX family transcription factor 1)
- PABPC1 (poly(A) binding protein cytoplasmic 1)
- PNRC1 (proline rich nuclear receptor coactivator 1)
- BPTF (bromodomain PHD finger transcription factor)
- FNIP1 (folliculin interacting protein 1)
- CTNNA1 (catenin alpha 1)
- KPNA4 (karyopherin subunit alpha 4)
- EMP1 (epithelial membrane protein 1)
- RPS6 (ribosomal protein S6)
- FER (FER tyrosine kinase)
- MARCHF1 (membrane associated ring-CH-type finger 1)
- TOR1AIP2 (torsin 1A interacting protein 2)
- HMGA1 (high mobility group AT-hook 1)
- LRRTM4 (leucine rich repeat transmembrane neuronal 4)
- IL6ST (interleukin 6 cytokine family signal transducer)
- TASOR2 (transcription activation suppressor family member 2)
- SMURF2 (SMAD specific E3 ubiquitin protein ligase 2)
- NUCKS1 (nuclear casein kinase and cyclin dependent kinase substrate 1)
- RPS23 (ribosomal protein S23)
- RABGEF1 (RAB guanine nucleotide exchange factor 1)
- PAPOLA (poly(A) polymerase alpha)
- COMMD10 (COMM domain containing 10)
- PKP4 (plakophilin 4)
- ERC2 (ELKS/RAB6-interacting/CAST family member 2)
- TAX1BP1 (Tax1 binding protein 1)
- ANKHD1 (ankyrin repeat and KH domain containing 1)
- ARL6IP1 (ARL6 interacting reticulophagy regulator 1)
- TM4SF1 (transmembrane 4 L six family member 1)
- CXCL8 (C-X-C motif chemokine ligand 8)
- FBXL17 (F-box and leucine rich repeat protein 17)
- MYO9A (myosin IXA)
- VPS13B (vacuolar protein sorting 13 homolog B)
- PCLO (piccolo presynaptic cytomatrix protein)
- STAT1 (signal transducer and activator of transcription 1)
- MAN1A2 (mannosidase alpha class 1A member 2)
- USP53 (ubiquitin specific peptidase 53)
- TOP2A (DNA topoisomerase II alpha)
- PDIA3 (protein disulfide isomerase family A member 3)
- CDK13 (cyclin dependent kinase 13)
- NFE2L2 (NFE2 like bZIP transcription factor 2)
- MED13 (mediator complex subunit 13)
- AP2B1 (adaptor related protein complex 2 subunit beta 1)
- RABGAP1L (RAB GTPase activating protein 1 like)
- GPHN (gephyrin)
- IPO7 (importin 7)
- EPG5 (ectopic P-granules 5 autophagy tethering factor)
- MAPK8 (mitogen-activated protein kinase 8)
- MAP1LC3B (microtubule associated protein 1 light chain 3 beta)
- GPATCH8 (G-patch domain containing 8)
- MYO1D (myosin ID)
- SCLT1 (sodium channel and clathrin linker 1)
- ITGB1 (integrin subunit beta 1)
- CENPF (centromere protein F)
- VTI1A (vesicle transport through interaction with t-SNAREs 1A)
- LIMS1 (LIM zinc finger domain containing 1)
- BCAS3 (BCAS3 microtubule associated cell migration factor)
- LRRFIP2 (LRR binding FLII interacting protein 2)
- NF1 (neurofibromin 1)
- BRIP1 (BRCA1 interacting DNA helicase 1)
- MYCBP2 (MYC binding protein 2)
- WASF2 (WASP family member 2)

Gene set: Fumaric acid_SK-MEL-2
Fumaric acid perturbation in SK-MEL-2 cell line (Tahoe Therapeutics)
